# Imiquimod (hydrochloride)_NCI-H2347

Organism: Homo sapiens
Source: Harmonizome dataset Tahoe Therapeutics Tahoe 100M Perturbation Atlas
Set type: drug perturbation
Association: gene-drug perturbation associations by differential expression of gene following drug perturbation
Measurement: gene expression by RNA-seq

Imiquimod (hydrochloride) perturbation in NCI-H2347 cell line (Tahoe Therapeutics)

Increased expression (100):
FN1, MYH9, EEF2, FNDC3B, DCBLD2, PLEC, HSP90AB1, ARRDC3, RPL3, RPL4, TPM3, MSN, CCNL1, HSPA8, NFKBIZ, FLNA, LAMC2, NCKAP1, SPTBN1, EEF1A1, PAPOLA, EIF4G2, KDM6A, GRB10, DUSP10,
HNRNPDL, HNRNPH1, HNRNPU, MAL2, NDRG1, EIF4G1, NPM1, AFDN, UBC, PPARD, HNRNPA1, DSPP, RNF145, UBAP2L, FXR1, TRIO, CAPN2, CD46, APLP2, DSCAM, HUWE1, HNRNPA2B1, DHFR, MSMO1, MYO5B,
AHNAK, TFG, CSDE1, HIF1A, HMGB2, NAV2, MKRN1, PCBP2, GBE1, TNIP1, MARCHF6, PPP1R15A, DIAPH1, EWSR1, MCL1, DDX3X, ACTR3, SMAD3, VMP1, TBL1XR1, NAMPT, DNAJC5, RASA2, RAD23B, IRF6,
TACSTD2, TSPAN15, USP9X, NUP58, MYO6, RBM39, HNRNPH3, SMG7, TFRC, ELF3, GLS2, CD24, LAMC1, NUMA1, PJA2, VIRMA, YTHDC1, CORO1C, ITGA2, MKI67, MBNL1, PTK2, ECT2, CNN3, CASC3

Decreased expression (100):
- FTL (ferritin light chain)
- GAPDH (glyceraldehyde-3-phosphate dehydrogenase)
- TMSB10 (thymosin beta 10)
- S100A6 (S100 calcium binding protein A6)
- ACTG1 (actin gamma 1)
- PTMA (prothymosin alpha)
- RPL35A (ribosomal protein L35a)
- RPLP1 (ribosomal protein lateral stalk subunit P1)
- TPT1 (tumor protein, translationally-controlled 1)
- S100A10 (S100 calcium binding protein A10)
- RPL34 (ribosomal protein L34)
- RPS8 (ribosomal protein S8)
- IFI27 (interferon alpha inducible protein 27)
- HSPA5 (heat shock protein family A (Hsp70) member 5)
- MT2A (metallothionein 2A)
- RPS29 (ribosomal protein S29)
- PABPC1 (poly(A) binding protein cytoplasmic 1)
- ISG15 (ISG15 ubiquitin like modifier)
- RPL19 (ribosomal protein L19)
- RPS19 (ribosomal protein S19)
- HSP90B1 (heat shock protein 90 beta family member 1)
- RPS6 (ribosomal protein S6)
- EIF1 (eukaryotic translation initiation factor 1)
- IFITM3 (interferon induced transmembrane protein 3)
- GNAS (GNAS complex locus)
- CSTB (cystatin B)
- VIM (vimentin)
- RPLP2 (ribosomal protein lateral stalk subunit P2)
- IFITM1 (interferon induced transmembrane protein 1)
- SQSTM1 (sequestosome 1)
- RPS14 (ribosomal protein S14)
- RPL37A (ribosomal protein L37a)
- RPS3 (ribosomal protein S3)
- RPL12 (ribosomal protein L12)
- S100A9 (S100 calcium binding protein A9)
- RPL28 (ribosomal protein L28)
- RPLP0 (ribosomal protein lateral stalk subunit P0)
- RPL36 (ribosomal protein L36)
- RPS23 (ribosomal protein S23)
- RPS27 (ribosomal protein S27)
- IGFBP3 (insulin like growth factor binding protein 3)
- ENO1 (enolase 1)
- IFI6 (interferon alpha inducible protein 6)
- LMNA (lamin A/C)
- RPL32 (ribosomal protein L32)
- SLC38A1 (solute carrier family 38 member 1)
- RPS25 (ribosomal protein S25)
- RPS16 (ribosomal protein S16)
- RPS24 (ribosomal protein S24)
- TM4SF1 (transmembrane 4 L six family member 1)
- G0S2 (G0/G1 switch 2)
- RPS13 (ribosomal protein S13)
- RPS21 (ribosomal protein S21)
- SERPINB1 (serpin family B member 1)
- KRT19 (keratin 19)
- HSP90AA1 (heat shock protein 90 alpha family class A member 1)
- RPL31 (ribosomal protein L31)
- ZSWIM6 (zinc finger SWIM-type containing 6)
- TSC22D2 (TSC22 domain family member 2)
- MDK (midkine)
- RPL35 (ribosomal protein L35)
- RPL9 (ribosomal protein L9)
- ATP1B1 (ATPase Na+/K+ transporting subunit beta 1)
- RPS10 (ribosomal protein S10)
- ANXA2 (annexin A2)
- UQCRB (ubiquinol-cytochrome c reductase binding protein)
- ERC2 (ELKS/RAB6-interacting/CAST family member 2)
- HLA-B (major histocompatibility complex, class I, B)
- SOX4 (SRY-box transcription factor 4)
- SAMD4A (sterile alpha motif domain containing 4A)
- ACBD3 (acyl-CoA binding domain containing 3)
- CD55 (CD55 molecule (Cromer blood group))
- RPL8 (ribosomal protein L8)
- LAMB3 (laminin subunit beta 3)
- RPS20 (ribosomal protein S20)
- COX7C (cytochrome c oxidase subunit 7C)
- RPS5 (ribosomal protein S5)
- RPL37 (ribosomal protein L37)
- CD2AP (CD2 associated protein)
- IFI16 (interferon gamma inducible protein 16)
- CALM1 (calmodulin 1)
- ATP5F1E (ATP synthase F1 subunit epsilon)
- RPL27A (ribosomal protein L27a)
- RPL30 (ribosomal protein L30)
- TMEM263 (transmembrane protein 263)
- RPL5 (ribosomal protein L5)
- HMGB1 (high mobility group box 1)
- PARP14 (poly(ADP-ribose) polymerase family member 14)
- LGALS1 (galectin 1)
- HSPB1 (heat shock protein family B (small) member 1)
- KRT7 (keratin 7)
- NPEPPS (aminopeptidase puromycin sensitive)
- MARCKS (myristoylated alanine rich protein kinase C substrate)
- LY6E (lymphocyte antigen 6 family member E)
- RPS17 (ribosomal protein S17)
- RPS15 (ribosomal protein S15)
- RPL15 (ribosomal protein L15)
- RPS27A (ribosomal protein S27a)
- RPS11 (ribosomal protein S11)
- NPC2 (NPC intracellular cholesterol transporter 2)
